LJP005 PC3 24H-dasatinib-0.12
Homo sapiens, Enrichr library LINCS L1000 Chem Pert

Set type: genes differentially expressed after treatment with a drug or compound
Resource: https://clue.io/

Up-regulated or higher (60):
- ACP3 (acid phosphatase 3)
- ALDH5A1 (aldehyde dehydrogenase 5 family member A1)
- AMDHD2 (amidohydrolase domain containing 2)
- APOD (apolipoprotein D)
- ASRGL1 (asparaginase and isoaspartyl peptidase 1)
- ASS1 (argininosuccinate synthase 1)
- ATP1A1 (ATPase Na+/K+ transporting subunit alpha 1)
- ATXN1 (ataxin 1)
- BCL6 (BCL6 transcription repressor)
- C5 (complement C5)
- CADM1 (cell adhesion molecule 1)
- CAPN3 (calpain 3)
- CD44 (CD44 molecule (IN blood group))
- CD55 (CD55 molecule (Cromer blood group))
- CITED2 (Cbp/p300 interacting transactivator with ED-rich tail 2)
- CLIC5 (CLIC family member 5)
- CRABP1 (cellular retinoic acid binding protein 1)
- DUSP6 (dual specificity phosphatase 6)
- DYNLT3 (dynein light chain Tctex-type 3)
- EDEM1 (ER degradation enhancing alpha-mannosidase like protein 1)
- ERBB4 (erb-b2 receptor tyrosine kinase 4)
- FAM8A1 (family with sequence similarity 8 member A1)
- GALNT12 (polypeptide N-acetylgalactosaminyltransferase 12)
- GATA2 (GATA binding protein 2)
- GATA6 (GATA binding protein 6)
- GREB1 (growth regulating estrogen receptor binding 1)
- HSD17B8 (hydroxysteroid 17-beta dehydrogenase 8)
- KLK11 (kallikrein related peptidase 11)
- LOC100272216
- LXN (latexin)
- MAOB (monoamine oxidase B)
- MLPH (melanophilin)
- MTUS1 (microtubule associated scaffold protein 1)
- MUC5B (mucin 5B, oligomeric mucus/gel-forming)
- MYO5C (myosin VC)
- N4BP2L2 (NEDD4 binding protein 2 like 2)
- PALMD (palmdelphin)
- PAPSS2 (3'-phosphoadenosine 5'-phosphosulfate synthase 2)
- PDE4B (phosphodiesterase 4B)
- PHLDA1 (pleckstrin homology like domain family A member 1)
- PIK3C2B (phosphatidylinositol-4-phosphate 3-kinase catalytic subunit type 2 beta)
- PTCH1 (patched 1)
- PTGDS (prostaglandin D2 synthase)
- RGS2 (regulator of G protein signaling 2)
- SCGB1D2 (secretoglobin family 1D member 2)
- SELENBP1 (selenium binding protein 1)
- SFRP1 (secreted frizzled related protein 1)
- SHTN1 (shootin 1)
- SLC16A6 (solute carrier family 16 member 6)
- SLC2A3 (solute carrier family 2 member 3)
- SLC5A3 (solute carrier family 5 member 3)
- SPP1 (secreted phosphoprotein 1)
- STAT3 (signal transducer and activator of transcription 3)
- SYBU (syntabulin)
- TFAP2C (transcription factor AP-2 gamma)
- TMC5 (transmembrane channel like 5)
- TNFRSF21 (TNF receptor superfamily member 21)
- TSPAN4 (tetraspanin 4)
- TXNIP (thioredoxin interacting protein)
- WFDC1 (WAP four-disulfide core domain 1)

Down-regulated or lower (38):
- ABCC5 (ATP binding cassette subfamily C member 5)
- AKR7A2 (aldo-keto reductase family 7 member A2)
- ARL4C (ARF like GTPase 4C)
- C1QB (complement C1q B chain)
- CD163 (CD163 molecule)
- CD24 (CD24 molecule)
- CSRP2 (cysteine and glycine rich protein 2)
- CSTA (cystatin A)
- DNM1L (dynamin 1L)
- EMX2 (empty spiracles homeobox 2)
- FXYD5 (FXYD domain containing ion transport regulator 5)
- GADD45B (growth arrest and DNA damage inducible beta)
- GLIPR1 (GLI pathogenesis related 1)
- HDGFL3 (HDGF like 3)
- HOPX (HOP homeobox)
- HPRT1 (hypoxanthine phosphoribosyltransferase 1)
- ID1 (inhibitor of DNA binding 1)
- IFI30 (IFI30 lysosomal thiol reductase)
- IGFBP3 (insulin like growth factor binding protein 3)
- KCTD12 (potassium channel tetramerization domain containing 12)
- MS4A6A (membrane spanning 4-domains A6A)
- NCAM1 (neural cell adhesion molecule 1)
- NETO2 (neuropilin and tolloid like 2)
- PLBD1 (phospholipase B domain containing 1)
- S100A2 (S100 calcium binding protein A2)
- S100A9 (S100 calcium binding protein A9)
- SERPINE1 (serpin family E member 1)
- SESN1 (sestrin 1)
- SPRR1B (small proline rich protein 1B)
- SPRR3 (small proline rich protein 3)
- SSBP2 (single stranded DNA binding protein 2)
- ST3GAL5 (ST3 beta-galactoside alpha-2,3-sialyltransferase 5)
- TNFAIP6 (TNF alpha induced protein 6)
- TPM4 (tropomyosin 4)
- TUFT1 (tuftelin 1)
- TXNDC9 (thioredoxin domain containing 9)
- UCHL1 (ubiquitin C-terminal hydrolase L1)
- ZFP36L1 (ZFP36 like 1 zinc finger CCCH-type)
